Organism: Homo sapiens
Source: Harmonizome dataset CMAP Signatures of Differentially Expressed Genes for Small Molecules
Set type: small molecule perturbation
Association: gene-small molecule associations by differential expression of gene following small molecule perturbation
Measurement: gene expression by microarray

Increased expression (100):
ADARB1, AHI1, AK2, ALMS1, APPBP2, ARC, AREG, ARTN, ATXN7L3B, BAZ1B, BHLHE41, BLTP2, BTBD7, C8orf44, CACNA2D2, CASP2, CD82, CDADC1, CDC42EP2, CEMIP, CHST8, CLN8, COL13A1, COL1A1, CUZD1,
CXCL12, DAPP1, DNAI2, DOK4, E2F5, EGR3, EHMT2, ERCC4, EXOC7, F2R, FKBP8, FUT4, GAL, GINS4, GLRX3, GPATCH4, H1-3, H1-4, HOXC8, IDH2, IGFBP5, IL1A, IL6ST, INHBE, KAZN,
KCNA3, KDELR3, KREMEN2, KRT17, LMO4, LRCH1, LTBP4, LY6D, MED18, MSI1, MUL1, NAB2, NEAT1, NGLY1, NOCT, NUP188, PDZK1, PGR, PHC3, PIGC, PIGN, PIP5K1A, PLCG2, PPIA, PREX2,
PRKCE, PSMB2, PTGDS, PVR, RAB3IL1, RNF6, RNFT1, SH2D3A, SHARPIN, SIK3, SLC23A2, SLC24A3, SLC25A37, ST3GAL2, SUZ12P1, TAF5L, TAFAZZIN, TBL1X, TMEM209, TMPRSS3, TREX1, XRCC2, ZNF329, ZNF428, ZNF652

Decreased expression (97):
ABCF3, ABHD4, ACTL8, AP1B1, B3GNT2, BGLAP, BICRA, C1orf159, C1orf35, CAPG, CCDC121, CCDC85C, CDK3, CIRSR, CLDN15, CLDN9, CTC1, CTDP1, CTNNBIP1, CTSK, CYP1A1, DOCK1, ECHDC2, EFNA1, EGLN3,
EHHADH, ELMO3, ETAA1, FAM169A, FBXL6, FPGS, FSD1, GALT, GCNT2, GIT1, GPATCH3, GTF2H2B, GTF3C5, HERC2, HLA-J, ID1, IL17RA, IPO8, IRF9, KIF13B, LAMB2, LINS1, LOC390998, LRRC8E, LYPD1,
LZTS3, MAB21L4, MAP3K2, MARF1, MAST3, NAT9, NEK11, NPIPB15, OR7E47P, OXTR, PARP16, PHC1, PLA2G3, PLD3, PMCH, PROS1, RECQL4, RHBDF2, RHPN1-AS1, RPAP1, RPGR, SCMH1, SLC12A5, SLC12A8, SLC22A14,
SP1, STK25, STX5, SYNGR3, TAP1, TARP, TBL1XR1, TCTN1, THBS3, THRAP3, TMEM62, TOP6BL, TRIM45, TSPYL2, TUBA3C, TXNL4B, USP27X, VPS39, VPS8, WDR33, ZCWPW1, ZNF747

Set: pridinol-3456
